Organism: Homo sapiens
Source: Harmonizome dataset Tahoe Therapeutics Tahoe 100M Perturbation Atlas
Set type: drug perturbation
Association: gene-drug perturbation associations by differential expression of gene following drug perturbation
Measurement: gene expression by RNA-seq

Increased expression (100):
FTH1, PM20D1, AKAP12, PABPC1, MT2A, WWOX, TPM3, GRAMD1B, HNRNPA2B1, CYP24A1, EEF2, IGF2, PDE4D, MCL1, BRD2, SRRM2, EIF4G2, ATP11A, FOS, NFAT5, HSP90AB1, PPP3CA, TBC1D8, HSP90B1, ZNF292,
HSPA8, RPS8, FLNA, FAM107B, UBR5, GPRC5A, RTN4, IGFBP3, CRIM1, EEF1A1, APLP2, HLA-A, SEMA3C, SPTBN1, POLR2A, FAT1, GLS2, ATXN1, EIF4A2, UBAP2L, ITGA2, CLU, MYH9, WDR43, PHIP,
CCNL1, SLC2A3, PUM1, TPD52, SF3B1, TFPI2, NR4A2, CITED2, KMT2E, PRRC2A, B2M, RPL28, KTN1, SPAG9, SFPQ, PFKFB3, SIK3, PCBP2, HNRNPA1, USP3, BRD4, AP2B1, ZNF277, DNAJC5, ARIH1,
NPM1, WAC, HELZ, YBX3, STC1, PRKDC, BNIP3L, ZFAND3, LAMA5, MBNL1, RBM25, RAD51B, MSN, HSP90AA1, AHR, RRM2, PTPRM, NDRG1, ARID1B, BNIP3, KIF5B, EZR, NCKAP1, RUNX1, CABIN1

Decreased expression (100):
- TMSB10 (thymosin beta 10)
- GAPDH (glyceraldehyde-3-phosphate dehydrogenase)
- ROBO2 (roundabout guidance receptor 2)
- VIM (vimentin)
- ERO1A (endoplasmic reticulum oxidoreductase 1 alpha)
- LDHA (lactate dehydrogenase A)
- FTL (ferritin light chain)
- HSPA5 (heat shock protein family A (Hsp70) member 5)
- S100A6 (S100 calcium binding protein A6)
- TPM4 (tropomyosin 4)
- PITPNC1 (phosphatidylinositol transfer protein cytoplasmic 1)
- EIF1 (eukaryotic translation initiation factor 1)
- OSMR (oncostatin M receptor)
- S100A10 (S100 calcium binding protein A10)
- IER3 (immediate early response 3)
- TFPI (tissue factor pathway inhibitor)
- COXFA4L3 (cytochrome c oxidase associated subunit FA4L3)
- PYGL (glycogen phosphorylase L)
- THSD4 (thrombospondin type 1 domain containing 4)
- HDAC9 (histone deacetylase 9)
- YWHAZ (tyrosine 3-monooxygenase/tryptophan 5-monooxygenase activation protein zeta)
- SCD (stearoyl-CoA desaturase)
- MTHFD1L (methylenetetrahydrofolate dehydrogenase (NADP+ dependent) 1 like)
- SRGAP1 (SLIT-ROBO Rho GTPase activating protein 1)
- KCNMA1 (potassium calcium-activated channel subfamily M alpha 1)
- CAVIN1 (caveolae associated protein 1)
- BICC1 (BicC family RNA binding protein 1)
- CFDP1 (chromatin remodeling protein CFDP1)
- TPM1 (tropomyosin 1)
- RPS24 (ribosomal protein S24)
- AK1 (adenylate kinase 1)
- USP34 (ubiquitin specific peptidase 34)
- VCL (vinculin)
- ARPC2 (actin related protein 2/3 complex subunit 2)
- EGFR (epidermal growth factor receptor)
- CALM2 (calmodulin 2)
- PCNX4 (pecanex 4)
- ARHGEF28 (Rho guanine nucleotide exchange factor 28)
- LANCL1 (LanC like glutathione S-transferase 1)
- SERINC3 (serine incorporator 3)
- CXCL8 (C-X-C motif chemokine ligand 8)
- TPT1 (tumor protein, translationally-controlled 1)
- RPL4 (ribosomal protein L4)
- PDLIM5 (PDZ and LIM domain 5)
- PARK7 (Parkinsonism associated deglycase)
- RPLP1 (ribosomal protein lateral stalk subunit P1)
- CFLAR (CASP8 and FADD like apoptosis regulator)
- DHRSX (dehydrogenase/reductase X-linked)
- MSRB3 (methionine sulfoxide reductase B3)
- MYL12A (myosin light chain 12A)
- MORF4L2 (mortality factor 4 like 2)
- RPS4Y1 (ribosomal protein S4 Y-linked 1)
- HMGA2 (high mobility group AT-hook 2)
- RPS25 (ribosomal protein S25)
- GNB1 (G protein subunit beta 1)
- SEMA3A (semaphorin 3A)
- THBS1 (thrombospondin 1)
- EHBP1 (EH domain binding protein 1)
- BABAM2 (BRISC and BRCA1 A complex member 2)
- BLTP2 (bridge-like lipid transfer protein family member 2)
- MKLN1 (muskelin 1)
- EFNA5 (ephrin A5)
- NQO1 (NAD(P)H quinone dehydrogenase 1)
- DST (dystonin)
- IGFBP4 (insulin like growth factor binding protein 4)
- SEPTIN10 (septin 10)
- SSR2 (signal sequence receptor subunit 2)
- SNX14 (sorting nexin 14)
- KCNQ5 (potassium voltage-gated channel subfamily Q member 5)
- RPL31 (ribosomal protein L31)
- RAB31 (RAB31, member RAS oncogene family)
- NAV3 (neuron navigator 3)
- ZNF33A (zinc finger protein 33A)
- PCED1B (PC-esterase domain containing 1B)
- ZBTB20 (zinc finger and BTB domain containing 20)
- RPL23 (ribosomal protein L23)
- GNAS (GNAS complex locus)
- ERBIN (erbb2 interacting protein)
- RPL19 (ribosomal protein L19)
- SUPT3H (SPT3 homolog, SAGA and STAGA complex component)
- RPS5 (ribosomal protein S5)
- LGALS1 (galectin 1)
- PATJ (PATJ crumbs cell polarity complex component)
- VDAC1 (voltage dependent anion channel 1)
- PRR16 (proline rich 16)
- SH3KBP1 (SH3 domain containing kinase binding protein 1)
- SPDYA (speedy/RINGO cell cycle regulator family member A)
- DDX17 (DEAD-box helicase 17)
- BZW1 (basic leucine zipper and W2 domains 1)
- RPL34 (ribosomal protein L34)
- PKM (pyruvate kinase M1/2)
- RBMS3 (RNA binding motif single stranded interacting protein 3)
- CCT4 (chaperonin containing TCP1 subunit 4)
- CCT8 (chaperonin containing TCP1 subunit 8)
- FBXL2 (F-box and leucine rich repeat protein 2)
- NAALADL2 (N-acetylated alpha-linked acidic dipeptidase like 2)
- ATG7 (autophagy related 7)
- FAM110C (family with sequence similarity 110 member C)
- DYNC1LI2 (dynein cytoplasmic 1 light intermediate chain 2)
- SLC35F3 (solute carrier family 35 member F3)

Gene set: Furosemide_NCI-H2030
Furosemide perturbation in NCI-H2030 cell line (Tahoe Therapeutics)
